Gene set: CPC014 VCAP 24H-BRD-A68739437-10.0
Species: Homo sapiens
Database: Enrichr library LINCS L1000 Chem Pert
Set type: genes differentially expressed after treatment with a drug or compound
Resource: https://clue.io/

Up-regulated or higher (74):
- CLEC4A (C-type lectin domain family 4 member A)
- KCNK1 (potassium two pore domain channel subfamily K member 1)
- DLGAP1 (DLG associated protein 1)
- C2CD2 (C2 calcium dependent domain containing 2)
- COPZ1 (coat protein complex I subunit zeta 1)
- BFSP2 (beaded filament structural protein 2)
- RSU1 (Ras suppressor protein 1)
- GMNN (geminin DNA replication inhibitor)
- CDC40 (cell division cycle 40)
- ANKRD36BP2 (ankyrin repeat domain 36B pseudogene 2)
- PIK3R3 (phosphoinositide-3-kinase regulatory subunit 3)
- INKA2 (inka box actin regulator 2)
- ZNF93 (zinc finger protein 93)
- RAD50 (RAD50 double strand break repair protein)
- EI24 (EI24 autophagy associated transmembrane protein)
- SZRD1 (SUZ RNA binding domain containing 1)
- PIGF (phosphatidylinositol glycan anchor biosynthesis class F)
- CHIC2 (cysteine rich hydrophobic domain 2)
- ARHGDIB (Rho GDP dissociation inhibitor beta)
- ACOT13 (acyl-CoA thioesterase 13)
- CA12 (carbonic anhydrase 12)
- NOTCH1 (notch receptor 1)
- CTDSPL (CTD small phosphatase like)
- COL5A1 (collagen type V alpha 1 chain)
- DAXX (death domain associated protein)
- HROB (homologous recombination factor with OB-fold)
- AKR1A1 (aldo-keto reductase family 1 member A1)
- CLTA (clathrin light chain A)
- GNB5 (G protein subunit beta 5)
- CIZ1 (CDKN1A interacting zinc finger protein 1)
- OXCT1 (3-oxoacid CoA-transferase 1)
- ASB1 (ankyrin repeat and SOCS box containing 1)
- WASF3 (WASP family member 3)
- C11orf71 (chromosome 11 open reading frame 71)
- C1orf116 (chromosome 1 open reading frame 116)
- ARHGAP28 (Rho GTPase activating protein 28)
- TAF1A (TATA-box binding protein associated factor, RNA polymerase I subunit A)
- ATXN2L (ataxin 2 like)
- FBXL6 (F-box and leucine rich repeat protein 6)
- CCND2 (cyclin D2)
- ZNF586 (zinc finger protein 586)
- CEP104 (centrosomal protein 104)
- CHRDL1 (chordin like 1)
- PPIG (peptidylprolyl isomerase G)
- EP400 (E1A binding protein p400)
- NAXD (NAD(P)HX dehydratase)
- CDK2 (cyclin dependent kinase 2)
- PHGDH (phosphoglycerate dehydrogenase)
- ASAP2 (ArfGAP with SH3 domain, ankyrin repeat and PH domain 2)
- CBFA2T2 (CBFA2/RUNX1 partner transcriptional co-repressor 2)
- BATF (basic leucine zipper ATF-like transcription factor)
- BAX (BCL2 associated X, apoptosis regulator)
- GPATCH3 (G-patch domain containing 3)
- SPTAN1 (spectrin alpha, non-erythrocytic 1)
- POLD4 (DNA polymerase delta 4, accessory subunit)
- CIC (capicua transcriptional repressor)
- CLPX (caseinolytic mitochondrial matrix peptidase chaperone subunit X)
- TFDP1 (transcription factor Dp-1)
- P4HA2 (prolyl 4-hydroxylase subunit alpha 2)
- ABL1 (ABL proto-oncogene 1, non-receptor tyrosine kinase)
- DNAJC9 (DnaJ heat shock protein family (Hsp40) member C9)
- DYSF (dysferlin)
- DAG1 (dystroglycan 1)
- HMBS (hydroxymethylbilane synthase)
- FAM149B1 (family with sequence similarity 149 member B1)
- CLDN9 (claudin 9)
- APOE (apolipoprotein E)
- EPPK1 (epiplakin 1)
- CACYBP (calcyclin binding protein)
- ODR4 (odr-4 GPCR localization factor homolog)
- CRISP1 (cysteine rich secretory protein 1)
- PSME2 (proteasome activator subunit 2)
- ATP2B1 (ATPase plasma membrane Ca2+ transporting 1)
- CFAP45 (cilia and flagella associated protein 45)

Down-regulated or lower (35):
- ADRA1A (adrenoceptor alpha 1A)
- AGGF1 (angiogenic factor with G-patch and FHA domains 1)
- AKR1C1 (aldo-keto reductase family 1 member C1)
- AMBRA1 (autophagy and beclin 1 regulator 1)
- ARHGAP33 (Rho GTPase activating protein 33)
- ATP6V1D (ATPase H+ transporting V1 subunit D)
- CABIN1 (calcineurin binding protein 1)
- CNOT4 (CCR4-NOT transcription complex subunit 4)
- COL4A6 (collagen type IV alpha 6 chain)
- DCP1A (decapping mRNA 1A)
- DHRS2 (dehydrogenase/reductase 2)
- DNAH17 (dynein axonemal heavy chain 17)
- DNAJC4 (DnaJ heat shock protein family (Hsp40) member C4)
- EFHD1 (EF-hand domain family member D1)
- FKBP1A (FKBP prolyl isomerase 1A)
- GRIP2 (glutamate receptor interacting protein 2)
- GUF1 (GTP binding elongation factor GUF1)
- GZMA (granzyme A)
- HBB (hemoglobin subunit beta)
- IPO7 (importin 7)
- IRF5 (interferon regulatory factor 5)
- KLC2 (kinesin light chain 2)
- NALF2 (NALCN channel auxiliary factor 2)
- NR2E3 (nuclear receptor subfamily 2 group E member 3)
- PKLR (pyruvate kinase L/R)
- PRKD3 (protein kinase D3)
- PTMA (prothymosin alpha)
- PTPRC (protein tyrosine phosphatase receptor type C)
- RFX5 (regulatory factor X5)
- SMNDC1 (survival motor neuron domain containing 1)
- TACC2 (transforming acidic coiled-coil containing protein 2)
- TCP11L1 (t-complex 11 like 1)
- UBE3C (ubiquitin protein ligase E3C)
- WNT7A (Wnt family member 7A)
- WSB2 (WD repeat and SOCS box containing 2)
